Organism: Homo sapiens
Source: Harmonizome dataset CM4AI KOLF21J CRISPRi Gene Perturbation Atlas
Set type: gene perturbation
Association: gene-gene perturbation associations by differential expression of gene A following perturbation of gene B
Measurement: gene expression by RNA-seq

Increased expression (293):
PSORS1C2, CBLN1, FGF23, TIMD4, SLC39A5, LRRC56, MCM3, ANKRD53, TMEM121, DLK2, ZNF688, THPO, TSGA10IP, COL19A1, TNR, CFAP73, ZNF436, CSP2, DNAH2, RASGRF1, PSTPIP1, ZNF106, P2RY2, PTH2, IL11RA,
GPR55, USH1G, AADACL4, PROB1, KIRREL2, HTR7, GPR75, SLC6A1, MS4A4E, CYP2E1, FOXA2, TNNI1, HES5, UPB1, VSTM2A, EPHX4, ASB17, HBZ, ROGDI, NT5E, MMP28, ATOH1, GRPEL2, BMP3, LGALS2,
SLC22A7, TSHZ1, TMC3, ATG4A, FNDC7, GMNC, DLL4, RSPO3, MUSK, GPR26, C19orf38, RFPL2, RAPSN, PTGER2, GNAT3, SHISA7, PSCA, DLX4, CEACAM6, PRR29, HBA2, THSD8, PHF24, BTBD6, KY,
PNLIPRP3, VN1R2, MGAT4D, SPI1, SPEM1, SPRR2F, CEACAM8, RSPH4A, VASN, DERPC, PLPP2, CPHXL2, ADAMTSL4-AS2, LIPT2-AS1, CTXND1, H3C3, LHFPL7, CLEC20A, CFAP276, JHY, H1-8, CABCOCO1, MAB21L4, DEPP1, DOK7,
TSPAN8, HAPLN2, LRIT3, CXCL14, CYP3A4, MSX1, SLC22A25, AMHR2, VSX2, NXPE1, C1orf87, TLE6, SECTM1, SCPPPQ1, ZAN, SLC9A2, SLC22A8, UGT2A1, LTB, ASIC3, ZAR1L, HAL, ERCC6L2, SAA2, FOXI2,
FAM186B, LZTS2, CFAP45, CPED1, ALG5, GAGE10, ZSCAN4, CTRB1, CNTF, PIK3IP1, ZNF541, LHX2, CLDN34, ULK1, TMPPE, GNA15, FNDC8, IGIP, GPR50, NMBR, MBOAT4, CABP7, RPA4, LDLRAD2, LGALS12,
MOBP, KLHL1, TSLP, IL1B, PPP1R14C, THBD, ZCCHC12, OTOP3, HNMT, APOBEC2, FBXO40, CHIT1, VWA3A, CRHR1, DRD5, ICAM3, DGCR6, CALHM1, PLET1, HIGD2B, SPINK9, OPTC, CD53, PFKM, HLA-DQA2,
NR4A2, TRAF3IP3, PF4V1, PPP1R3G, SGSH, F2RL2, EVI2A, AMDHD2, SNAP91, TMPRSS13, C10orf90, KCNN4, SLC36A3, FGF6, DNAH12, PFKFB1, NPR3, CD34, ANKRD30A, UFSP1, KIF19, GALNT9, AOC1, SPDYE11, SMPD1,
OR2C3, TBC1D26, TMIGD2, KCNA7, KANK4, AOC3, ECM1, KCNA3, CARD9, SLC7A4, NAT16, LAMP5, LCP2, CHRM4, PIK3C2G, GPN1, CIBAR1, GCNT3, ACRV1, PITPNM3, SELL, TVP23A, TICAM1, WIPF1, HHEX,
CXXC5, SMIM36, TBCCD1, GNS, ADNP2, SLC17A5, FBL, MIS12, CNBD1, PVALEF, ZNF404, PRSS48, AP3B2, PPIL6, EPG5, PRKAR2A, FNIP1, POLE, RPF1, MGA, ARHGEF18, GGPS1, DCBLD2, RASL11B, MYB,
NPIPA1, IER3, CHLSN, CAMTA1, SGPL1, CDO1, FXN, MUC3A, ZMYM2, PKNOX1, CA10, RABL2A, FTCDNL1, NDUFV1, ST6GALNAC5, DRC2, ESF1, BPNT1, THOC1, ZFP37, CECR2, PHLDB1, CC2D1A, PDPR, NFYA,
RPS6KA5, RNF216, KRR1, STPG2, RTF1, ID2, SCAPER, IPMK, PIGH, CLYBL, PDCD7, CDH1, ZNF14, PER3, PATL2, AIDA, FARS2, CHRNA7

Decreased expression (134):
ZNF266, PABPC4L, HSD17B1, ABCC2, HYI, ZNF570, PAICS, CRIP2, ZNF524, SEMA3C, LCP1, CFAP96, SLC39A1, ZNF730, PLEKHA7, C3orf49, MAMSTR, CSNK2B, ACHE, GNAI1, PADI1, TRPM6, SPAG5, IL18R1, MSC,
DPEP1, KCNMB2, CYP2A13, LRRTM1, RGPD2, SKIDA1, PLEKHM2, B3GNT3, TP53TG5, CHRNB2, DUSP15, GDPD5, GABRQ, ANKRD42-DT, ACTC1, RASD2, ZSCAN31, SLC2A9, SLC2A7, PMAIP1, FMO1, SATB1, SMIM19, PABPC1L2A, YPEL4,
RAG1, CCNA1, ITPRID1, TNN, PCDHB13, TMIE, KCNK9, GAB3, SMKR1, FPGS, DPEP3, RBFOX1, ZNF470, AUNIP, TXNDC17, HLCS, TMX3, ALDH16A1, ROBO2, FDXACB1, TRRAP, SMYD3, HOMEZ, TNRC6C, DYNC1LI1,
GSPT1, BMAL1, EIF4A2, AARSD1, VANGL2, ADPGK, RRP36, TRIP10, CRELD1, AP5B1, SBDS, CCSER1, RPL18A, ARL17A, HMGN4, LOC112694756, ZCWPW2, FUT2, ANKRA2, PPP1R12A, RBM18, NR3C2, ARHGAP28, GLB1L3, PPARG,
DMAC2L, ELOVL4, UTP23, EFCAB10, SRSF5, PCSK7, DHRS7B, C4orf36, ZNF175, FBLN1, GPR176, VWA8, PUDP, GPR157, NOSIP, MRPL12, PPT1, ERP29, SRC, TCTN1, LARP4B, CLSPN, RAC1, SHOC2, TBC1D22A,
POMGNT2, MYL12B, RASA1, CCDC59, SEMG1, LGR6, PKHD1L1, PLCXD3, ATAD3C

Gene set: ORMDL2
ORMDL sphingolipid biosynthesis regulator 2.  (NCBI Entrez Gene Database, 29095)
